Organism: Homo sapiens
Source: Enrichr library HDSigDB Human 2021
Set type: gene signatures collected for Huntington's disease research
Resource: https://www.hdinhd.org/

Genes (120):
IER3 KDR CNR1 S100A10 LCAT PHEX TMPRSS6 SERPINB1 RREB1 FST CA4 PCP4 MCUB PDZD2 KRT222 RTN4RL1 NR2F2 ADORA2A DDIT4L DEPTOR ABI3BP NECAB1 TEK NT5DC3 ARPP21
CXCL12 ANKRD35 CAMK1G ETNPPL HLF PODXL AMIGO2 ZAP70 SLC38A5 VRK1 CLSPN PPM1E C1QL3 PLEKHO2 RAB3C ACVRL1 GPX6 CYP1B1 SEC14L3 HOMER1 MYO5C SRARP STC1 TAGLN GALNT17
EPYC TAFA2 PENK ANXA2P2 LRRTM1 NETO2 LYZ GASK1B PRG4 CLEC14A ARPP19 ZBTB18 NWD2 HRK BDNF PDP1 ATRAID ANXA2 FBLN5 PROX1 SYT10 CPNE4 AVP HIPK4 PGLYRP1
ITIH3 TPM2 ID4 SERTM1 TRIM59 SLC4A11 PERM1 NPTXR FBLN1 RNF182 PTER CA12 GRM1 LMO2 ICAM1 RGS4 INHBA PPP4R4 CLDN5 DCN IL2RG MGP VWF RYR1 CACNB2
SLCO2A1 TBC1D4 CLEC2D NRIP3 TANC1 NR2F1 JAG1 ITGA4 TAFA1 F13A1 MID1 SCN4B ITGA5 SOX9 RASL11A SLCO1A2 UPB1 PLEKHG4 DUSP14 B3GALT2

Gene list: Down-regulated Genes In Striatum Of HdhQ111 Mice GSE64478
Study: GSE64478
